Gene set: Lipogenic Srebf2 Transferrin Ferroptosis GSE157744 1
Species: Homo sapiens
Database: Enrichr library RNAseq Automatic GEO Signatures Human
Study: GSE157744
Set type: genes differentially expressed between conditions of a GEO RNA-seq study

Up-regulated or higher (250):
AZIN1, MT-CO1, RIF1, CEP152, PLOD1, STRAP, TMX1, ACTL6A, RP11-313J2.1, SCAMP1, DHCR7, MBNL2, TXNRD1, STARD4, GPNMB, SRRM2, COL15A1, OSBPL9, DNAJB1, FLVCR1, GANAB, ALDOC, EBP, MCM10, CLCN6,
FDFT1, GART, PPP2R3A, DAXX, PPP1R10, SESN3, SSR1, IDI1, ENO2, ZFP28, CCNE2, HMGCS1, ATRX, RFC4, SF3B2, GAPDH, NREP, CYB5A, ELOVL6, CPM, GMFB, CCT5, SLC7A11, NCR3LG1, HLTF,
HSPA1B, IGHA1, RBM39, POLQ, KNTC1, RO60, SLCO4C1, PKM, TXNIP, CTSL, FAR1, ZNF638, ZFYVE16, RCAN1, IGHG1, EIF4H, C1GALT1, RAD51AP1, GADD45B, CD46, CLCN5, HMGCR, FAF2, GLUL, ACSL1,
NCAPG2, COL3A1, TCN1, FADS1, SCD, HNRNPH2, AARS1, KLHL24, SPP1, FTSJ3, HMOX1, LIFR, INSIG1, SOX4, FOS, PANK3, SRRT, USP17L6P, FER, RP11-231C14.4, SLC38A1, TASOR2, DDX5, HMG20A, NUCKS1,
SREK1, INO80C, ERVV-2, SYNE2, MT-ND4L, PHGDH, SNX10, ADIPOR2, AP000769.1, FABP3, PNPLA8, CXCL8, LOXL2, BZW1P2, FDPS, RESF1, RP11-544M22.13, SLC2A3, GGPS1, PHLDA1, PLA2G6, HNRNPH1, ZBTB21, LONRF1, AC010547.9,
TMEM45A, PDE3A, CYP51A1, SC5D, SLC38A2, GOLGA8B, PRKD3, ARHGAP5, PRDX2, DCT, HMBOX1, MELK, TFRC, PSAT1, LSS, MYC, GPI, ASNS, ALDOA, SRSF3, YME1L1, RNF168, POLA1, MSMO1, IGFBP5,
ANGPT2, NPIPB5, BNIP3L, NAMPT, GPD2, CTSV, PGAP1, LBR, PITPNB, PFKFB4, TMSB10, HCCS, MT-ND5, HNRNPK, TUBA1B, DYNLT3, BCLAF1, MITF, TRIM2, PPARD, PLOD2, RBBP4, ACLY, CCNG1, HMGB2,
MATR3, ADAMTS1, ASPM, RBBP6, LPIN1, TARS1, TF, HSPA5, ERO1A, KMT2E, XKR9, FSTL1, KAT6B, SLC44A1, KDM5A, LDLR, THOC2, AC010970.2, MLF1, POSTN, IGSF10, H1-4, HNRNPA2B1, KIF1A, NUCLEOLIN,
WASH5P, DCP1A, TADA1, IARS1, ACACA, SGO2, IL21R, TYRP1, DNAJB11, UBA3, DDX3X, FADS2, CSE1L, VEGFA, CDK1, RRM2, CPSF7, ACTMAP, GAS2L3, LBHD1, SNX6, NPTN, PPT1, RFC3, PGK1,
EIF4A2, P4HA1, PCK2, SV2A, IFT80, NUCB1, LDHA, SLC71A1, ACAT2, INPP5B, HSD17B12, MTHFD2, FKBP8, PTMA, LARS1, FEM1B, FLNB, GOLGA8A, SCML1, DDX39B, TMEM123, ENO1, CTNNB1, EEF2, GBE1

Down-regulated or lower (250):
MT1X, GPM6B, IL1B, PSMD8, PRXL2B, SQOR, IL24, TRMT2A, CEACAM1, MCOLN3, ITIH5, ZNF689, S100B, HRH2, ALDH1A3, NDUFB4, TPST1, COA3, NDUFA12, NENF, COXFA4, MOAP1, SERPINE2, MYOZ2, LY6E,
FABP4, GATM, CD36, AKR1A1, CORO1B, S100A11, PRDX1, BP-21264C1.1, TMEM147, RAB27A, H4C8, GPC6, SPRR2D, COX6C, BDH1, ETNK2, CYB5R1, THBS1, SEMA3D, H2AC19, RHBDD2, COTL1, CTSB, ATP5IF1, SAA1,
NGFR, CDKN1C, DDRGK1, ALDH1B1, GJB1, CALM1, RPS27L, H2BC12, CTSG, ADI1, PSMB2, RAMP1, ATP6V0E1, NDUFC2, LYSET, PCSK5, ADIPOR1, UQCC5, CDKN1A, OST4, MRPS18C, M1AP, C1orf216, SYNGR2, SPRYD4,
CAV1, SPPL2B, APOD, PSMB5, CARD19, MT-ND3, LMNA, PYGB, OLIG1, SEM1, NDUFB1, COL9A3, UBE2L3, FOSL1, SPATS1, SNRPB2, TUBB2A, ATP5PF, PAGE1, MCAM, AP5Z1, MIA, CC2D1A, S100A6, TMEM233,
SOD1, GSTO1, IL27RA, SCML4, TAX1BP3, ATOX1, S100A13, PSMB1, DUSP6, TMC6, HINT2, RGS5, CCN2, CPN1, PGF, MLLT11, QDPR, SCPEP1, EMC6, SLC2A11, INTS1, FAM86DP, CTSD, CSPG4, POLR3H,
ATP5MK, PSMD2, SLC39A13, CYTL1, TMEFF2, NOC4L, COX17, ANXA1, MILR1, MSRB3, WFS1, GALNT2, AMDHD2, SPARC, NDUFA1, TMEM35B, FAM167B, ATP5MC1, SWI5, HSPE1, S100A16, OXLD1, GDE1, TMEM140, MGLL,
POLR2L, ETFRF1, MVP, FABP5, LGALS3, SH3BGRL3, ISCU, PLXNB2, BID, PHLDA3, POMP, CCND1, SGSH, SPNS1, CXCL1, CD163L1, THEM4, VSIR, LYZ, NDUFS5, EXOSC4, SLC26A4, JMJD4, RHBDD3, MPV17L2,
DCXR, BCAR1, RHOC, PSMB3, UQCR10, URM1, HSPB8, BCL2A1, MLANA, PSMB6, TRMT61A, NDUFB9, MRPL57, ALG3, SAA2, TMEM179B, BEX1, METTL23, ATP5F1E, MMP17, PLAUR, DDX28, CNP, ZNF706, ITIH6,
SERPINB2, LSM10, RGS3, MGAT1, PLA1A, HM13, H4C14, LPXN, C1orf122, NAA10, MT2A, SLIRP, MAGED2, PYCR3, NNMT, TIMM8B, GNG11, ALKBH7, SKP1, GDF15, PSG9, GABARAP, RPUSD3, POMGNT1, ACOT13,
FGFRL1, NINJ1, COX14, PSG4, RP11-444E17.6, TALDO1, LGI3, LOXL3, NES, CD74, PHF19, CYB561D2, AMACR, BAAT, PSENEN, CRYAB, CD59, EXTL1, TMEM167A, LYPLAL1, CLCN7, GAPDHS, PSMA7, MGP, TXNDC17
